Organism: Homo sapiens
Source: Enrichr library LINCS L1000 Chem Pert
Set type: genes differentially expressed after treatment with a drug or compound
Resource: https://clue.io/

Up-regulated or higher (46):
PSMA2, LOC100287387, AMACR, ZNF148, AOX1, STK38, WSB1, CTNNAL1, PLPBP, MLEC, DOCK6, PWP1, UCP3, PRNP, BTF3P11, AAK1, GUF1, ITCH, CDK1, HTR5A, FZD1, ITGA4, IKZF1, CALD1, ADH5,
ASRGL1, FERMT2, FRMPD1, DSN1, H2BC8, NR2E3, ANXA11, NPM1, EIF1AX, ITGA10, EDA, LDLRAP1, KRT4, SNCA, PKP3, CD209, ATP6V0A1, TMEM132A, CRCT1, WNT6, INO80B

Down-regulated or lower (34):
ACOX1, ACRV1, ANKRD12, APRT, ARL6IP4, ASPH, ATXN7L1, BEND5, BEX4, BNC2, BTC, C1orf54, CALCB, CASKIN2, CCDC25, CHD7, CLN3, CSPG4, CTDP1, CYP2A7, DLGAP4, DNAL4, EGFR, EP300, ESS2,
HBS1L, IFT122, KYAT3, NALF2, PAICS, PNLIPRP2, ZPBP, ZSCAN12, ZYX

Gene set: CPC006 SW620 6H-fk506-22.2
